Set: SA-424380
Species: Homo sapiens
Database: Enrichr library LINCS L1000 Chem Pert Consensus Sigs
Set type: genes differentially expressed after treatment with a drug or compound
Resource: https://maayanlab.cloud/sigcom-lincs/#/Download

Up-regulated or higher (245):
LIPT1, SIAH2, CTSH, PLPP1, MS4A6A, TPD52L1, SINHCAF, ABCB6, MCUB, SYT1, ERP29, MGP, GLIPR1, GZMA, VCAN, CBLIF, STXBP2, LYZ, SLCO3A1, PSAP, EVI2A, CDC25B, MEX3D, KCTD5, GULP1,
MX2, RPL36, FXYD3, CCR1, BTG1, CHN2, NFKB1, CCR5, NQO2, TUFT1, SERPINA1, HMOX1, RAB32, STIMATE, SMAP1, TLR4, RNF130, COL4A5, HLA-G, PLXNC1, PRKACB, MAFB, TSPAN31, DUSP22, RASL11B,
FAAH, SRC, FOXF1, NUDT11, AKR1C2, CST3, FGL2, PCSK6, HSPB8, DLK1, CHN1, BID, CPB1, COL5A2, PHACTR2, MOCOS, TPD52L2, CXCL10, FKBP10, TMSB15A, LGALS3BP, AHNAK2, GZMK, HLA-B, FYB1,
F13A1, PFDN4, SERPINB2, HLA-F, IL32, SMPDL3A, CCR2, MAP7, TPBG, KYNU, S100P, CD14, CD8A, BCL2A1, C3AR1, OSBPL8, GZMB, BSG, PCSK1, ZHX2, FERMT1, DENND2D, NINJ1, TES, CAMKK2,
SERPINA3, PFDN5, AKR1C3, PID1, TAP2, PEG3, HOXC6, SMC1A, LSM5, CD96, EPB41L3, CXCL9, SLC27A2, RIPK2, CCL5, IFNGR1, ESD, RNF128, TEX10, TSPAN6, ELF1, ACOX2, RGS10, TMEM43, SVIL,
CLIC2, HMGB3, PRKCQ, TBC1D9B, SLC7A11, TGFBR3, DNASE2, SLC7A7, QPCT, SORL1, CHGB, MKNK1, NR0B1, MYO5C, LGALS1, SPON2, CFB, NPC2, BCL11B, CXCL14, CD2, CXCL13, SOCS1, GPR183, MDFIC,
MMP12, KCNJ15, TYMP, FBP1, PELI2, CHMP2B, COL16A1, TBX3, NCK1, LCK, AGR2, DNAJC12, RASSF2, TFPI, DERA, CSF1R, IL7R, TOX3, RAD23B, MYL6B, KRT18, TGFBI, LMO4, ITGAE, ASS1,
AHNAK, CTSC, RCOR1, KIT, SERINC5, HLA-C, CDCA4, CDKN2A, VLDLR, SYNE2, HSPA6, TNFAIP8, G6PD, AKR1C1, ESRP1, LMO3, EEIG1, HNMT, KCNE4, ISG20, SERPINF1, RBMS1, CPA3, CCL19, SHTN1,
ROBO1, MXRA5, SORD, S100A10, TNFRSF21, CKS2, TGIF1, SKAP2, RSL24D1, TXNDC9, KLF10, PAN2, GUCY1A1, NUPR1, HOOK1, RPS17, MB, BACE2, PROM1, IER2, GASK1B, DIO1, IL10RA, LSR, ZNF140,
TENT5A, TCN1, IMPA2, ADGRG1, ZFYVE9, LAMP5, RAB25, AMACR, CPS1, PDE4D, PSAT1, GATM, AMIGO2, SEMA4C, LY86, MRPS30, ESR1, CD99, CD3D, MAN2B1

Down-regulated or lower (244):
ARNT2 PDZD2 SHARPIN CDKN1B CASP2 KRT14 RAPGEF2 NACAD DDAH1 RPA1 DLC1 NT5E PNMA2 CCL17 LYPLA1 HP CRP EIF1B NARF LTF SRGN PAK4 RGCC DGAT1 KAZN
ID3 PFKFB3 LIMA1 MICALL2 TUBB2B SGCE NAA15 PRKAR2B CTNND1 MPC2 FABP4 PDE9A ALDH2 UBE2G2 KLK11 AKAP1 ABCA2 PEG10 WEE1 PIGR MAMLD1 TMEM164 RAC2 TUBA1A LY6E
CFAP298 LPAR1 PLEKHA4 TPM1 FAM171A1 CLIC5 CFTR SRI NMT2 IFI6 ADIRF FCGBP AK1 SOX10 SOD1 FMO2 COL4A3 SKP1 G0S2 EIF5A RCN2 MYH10 SLPI LGALS4 OLFM4
NFAT5 STOM DHRS2 AREG RGS1 TLE1 JMJD6 CA12 SEMA3F HACD3 SMURF2 ALOX5 HNRNPA3 CAST KLK10 CHD7 SMAD6 ZSCAN18 MCAM PCDH9 ADD3 PCK1 FAM107A LAMP3 ENPP4
CYTL1 KRT15 FIS1 ADH1B HSPH1 CTDSPL TIMP3 SCGB1D2 SLBP HNRNPL CNN3 OPHN1 TCEAL4 CRIM1 TFPT PLA2G15 BIRC5 EYA2 SV2A PDLIM4 HBEGF ICAM1 KLF9 ARMCX2 BUB1
JCHAIN CD81 EREG S100A7 CD9 SOX17 KDM5D SLC37A4 SIRT3 GPD1L MECOM ZBTB18 CCN2 SEC14L1 EFEMP1 RPS4Y1 PAPSS2 MGLL PLK2 CDC27 DDX3Y DNMT1 FERMT2 SCGB2A1 NRN1
CADM1 HIGD1A CDH1 MXRA7 GMPR SDC1 RNF167 ARFIP1 PRX POU2AF1 PDE4B LBP PSMD2 CRISP3 SWAP70 MCM10 UGCG SELENOW LIMCH1 CHI3L1 STT3A REPIN1 MCM4 AAMDC SMARCA5
ATP1A2 GPX3 EIF1AY SYT11 BTG3 PEBP1 SCGB2A2 EPN2 WSB1 DHRS11 CP IGLL1 XPNPEP1 LYPD1 TRAPPC4 GJA1 STK39 TFPI2 CSF1 COCH ECM1 KCNAB1 CTNNB1 SSR3 FLG
LPL ABCD3 ZNF395 STAT3 TIMM17A UCHL1 GALNT1 KIF3A CHEK1 RPIA MT1E MME PPP1R3C PALMD UROD CHCHD7 SIPA1L1 CD40 MDK SYBU ADIPOQ MSMO1 KRT13 ALCAM ITGA6
TCEA2 PSMG1 DEGS1 TSPAN3 ATP5IF1 CDH17 ADGRF5 SV2C SLC26A3 MT3 POLR2L GSK3B DONSON LAPTM5 MT1M LEPR FKBP1B GAS6 MMD
